Kap1 Trim28 Maintains State GSE132705 1
Homo sapiens, Enrichr library RNAseq Automatic GEO Signatures Human

Study: GSE132705
Set type: genes differentially expressed between conditions of a GEO RNA-seq study

Up-regulated or higher (250):
AASDHPPT, ABCB1, ABCC2, ACADM, ADAM19, ADI1, AIRIM, AMPD3, APAF1, AREG, ARHGAP29, ATOX1, ATP2B1, ATP5MC2, ATXN2, BCORL1, BMP2K, BSG, BSN, BTBD3, BTRC, C5orf15, CAP2, CARMIL2, CARNMT1,
CCDC50, CD58, CD68, CD99L2, CDK17, CDS2, CEMIP, CEMIP2, CERK, CLCN6, CLNS1A, COL6A1, CPA4, CPEB3, CPNE7, CRIM1, CRTAP, CSGALNACT2, CSNK2A2, CTHRC1, CTR9, CTSA, CYBRD1, CYP24A1, DCAF1,
DCUN1D3, DDX3Y, DENND5B, DESI2, DHRS3, DISP2, DNAJC16, DONSON, DUSP7, EEF1G, EGFR, EGLN1, EIF2S3, EIF4B, ELK3, ELOA, ENDOD1, ENPP5, ERRFI1, FKBP10, FOSL1, FOXO1, FRAS1, FTL, FUCA2,
FUS, GCAT, GCLM, GEMIN5, GIGYF1, GNS, GOLM1, GPR157, GPR3, GRAMD1B, GRIK2, GRK3, GTPBP1, H2BC6, H4C9, HAS3, HBG2, HCN2, HDGF, HDHD2, HMGA2, HOXA1, HOXB4, HOXB6, HOXB8,
HOXB9, HS3ST1, HSPA8, IFFO2, INPP5A, IQGAP2, IRAK2, ITPR2, KAT6B, KCNN4, KCTD20, KIAA0040, KLF2, KLF6, KLK7, KMT2A, KRT35, KRTAP2-3, LAMB1, LAMC1, LEPROT, LHFPL2, LIX1L, LRRC75A, LTBP3,
MAGEA2, MAMLD1, MANEAL, MAP2K4, MED1, MID1, MSRB3, MT-ATP6, MT-CO2, MT-CYB, MT-ND1, MT-ND2, MT-ND3, MT-ND5, MTATP6P1, MTND2P28, MTRR, MYBPH, NEMP1, NOP56, NR1D1, NR2F2, NR6A1, NRIP1, NRP1,
NUB1, NUDT19, ONECUT3, PABPC1, PABPC4, PADI3, PALM2AKAP2, PARD6B, PCLO, PDCD4, PGM1, PHF10, PIK3R2, PLAGL2, PPARG, PTBP2, PUS7, RAB3B, RBM25, RBP1, RCN1, RDH10, RHOA, RHOB, RIC1,
RNF125, RNF141, ROR1, RP11-73M18.2, RPL12, RPL14, RPL22, RPL27A, RPL37A, RPLP0, S100PBP, SATB2, SCG2, SEC23A, SEC23B, SEC24A, SEMA3B, SEMA7A, SERPINE2, SERPINH1, SETD7, SKI, SLC16A6, SLC22A5, SLC75A1,
SMARCD1, SMIM15, SOCS6, SPTY2D1, SQSTM1, SRGAP2, ST13, STRN3, SUGP2, SYP, SYTL2, TECPR2, TERF2, TGOLN2, TMEM245, TMEM263, TMEM43, TNFRSF12A, TNRC6A, TNS2, TOB1, TOB2, TRNP1, TSLIG3A, TTLL7,
UBE2G2, UBE2J1, UBFD1, UNC13A, USO1, USP32, USP6NL, VCAN, VGF, VPS36, WASF1, WASHC2A, WASHC2C, WWTR1, XPR1, XXYLT1, YOD1, ZBTB34, ZC3HAV1L, ZDHHC2, ZEB1, ZHX2, ZNF503, ZNFX1, ZYX

Down-regulated or lower (250):
ACAA2 ACTR1A ADGRA2 AGO2 AKR1B1 ALKBH5 ANKS6 AP1M2 APEH ARFGEF3 ARHGEF16 ARID3A ARK2C ARNT ASIC1 ASMTL ASNS ATF4 ATP2A2 ATP2A3 ATP2C2 ATP6V0E1 BBS2 BCL2L1 BHLHE40
BICD2 BICDL2 BNIP3L BSPRY C6orf132 CABLES1 CACNA2D2 CALU CARS1 CASP2 CAV1 CBX2 CCND1 CCNJL CD24 CDC14B CDCP1 CDKN1A CEBPB CHAC1 CHMP4B CKAP4 CMTM3 COL4A4 CPEB4
CRISPLD2 CRK CRYBG1 CUL9 CYFIP2 DCBLD2 DDB1 DDB2 DDIT4 DENND1C DEPDC1B DHCR7 DIRAS1 DPP4 DPYSL2 DPYSL3 DTD1 DUSP22 E2F1 EEF2K EFCAB14 EFHD2 EFNB2 EIF4H ELMO3
EML2 ENO2 EPPK1 EXT2 EZR F11R FAM234B FBXO21 FDXR FGFR3 FLNA FN1 GABRQ GID8 GNAI2 GNG12 GPD2 GRB10 GRHL2 H2BC13 H2BC26 HARS2 HIPK1 HIPK2 HIPK3
HK1 HMGB2 HPCAL4 IL17RD INAVA INSIG1 INSR IRAK1 ITGB8 ITM2C IVNS1ABP IWS1 JDP2 KBTBD11 KCNJ12 KDM7A KIF21B KIF3C KLF13 KLHL36 LAMB3 LAMC2 LCOR LGALS1 LINC03040
LRATD2 LRRC20 MACC1 MACROD1 MACROH2A1 MACROH2A2 MAGEF1 MAP2 MAPK14 MAT2B MBNL1 MEX3A MGAT5 MLXIP MRPL33 MUC12 MYOM3 NACC2 NADK NARF NCS1 NDUFS6 NEURL1B NGFR NKX1-2
NR2C2 NSMCE4A NUCKS1 OGDHL OLFML2A OSBPL2 OTUD4 P4HTM PACSIN3 PCTP PDXK PEG10 PHGDH PHLDA3 PIGS PKP3 PLAU PLD2 PRC1 PRKCA PRKCZ PTBP1 PTPRS R3HDM4 RAB11FIP4
RAB25 RAB6B RAD23A RAN RASSF2 RBP7 RIMS3 RNF187 RNF38 RNPEP RPN1 RSU1 RTN4R RUBCN S100A10 S100A14 SCNN1A SDHB SEMA3C SEMA6B SERINC2 SERINC5 SERPINB5 SESN2 SESTD1
SLC27A6 SLC2A3 SLC35B4 SLC37A4 SLC6A8 SMYD3 SNN SOCS7 SOX4 SPTB ST14 STAT3 SUN2 SWAP70 SYBU SYNE2 SYTL1 TBC1D2B TDG TEF TFCP2L1 TK1 TKFC TLNRD1 TMC4
TMEM120A TMEM164 TMSB4X TNRC6C TNS3 TP53INP1 TP53INP2 TRIM28 TRIM44 TSPAN33 TTYH3 TUBA1A UBE2V2 UNC45A UNC5B USP22 VASH2 VGLL4 VOPP1 WNT16 XPO7 ZDHHC7 ZFHX4 ZMAT2 ZNF395
